GSE153923 1 V 0 DAPAGLIFLOZIN MOUSE
Mus musculus, Enrichr library RummaGEO DrugPerturbations 2025

Study: GSE153923
Set type: genes differentially expressed after treatment with a drug or compound
Resource: https://rummageo.com/

Up-regulated or higher (175):
Plpp1 Arhgap31 Sulf1 Pou3f1 Enah Scml4 Bgn Pkd2 Sorbs3 Col4a1 Rtn4 Adamtsl3 Pgm1 Mfge8 Chpf Nlrc3 Ttll10 Ankrd1 Tmem74 Sumf1 6430548M08Rik Thbs4 Ereg Pla2g4a Usp40
Emp1 Mtcl2 Col8a1 Ext1 Sntb2 Tpbg P3h2 Apol6 Fstl1 Vax2 Rras2 Cenpe Lpar1 Lect2 Cntln Cmip Prnp Ptpra Gnb4 Nbl1 Slc16a3 Xirp2 Rexo2 Sorbs2 Trim2
Dennd5a Capn10 Dync1li2 Numb Naalad2 Lox Cilp Map1b Fstl3 Gnrhr Ackr2 Masp1 Meox1 Phldb2 Dcun1d1 Endod1 Inhba Atp8b1 Dchs2 Serpinf1 Pon2 Tril Myo9b Itprid2 Nkd2
Plxna4 Col6a3 Postn Anxa5 Camsap2 Col12a1 Sparc Pex5l Mtus1 Hectd2 Itgbl1 Rnd3 Loxl1 Apex1 Pmepa1 Mrc2 Bmpr1a Loxl3 Acta1 Itgb5 Snupn Map2k3 Col6a2 Wdr47 Atp9b
Ltbp3 Otulin Calcrl Rab6a Srxn1 Tgfb2 Kdelr3 Trim16 Lhfpl2 Wwtr1 Col5a1 Npr3 Bpnt2 Ace Rcn3 Adcy7 Cystm1 Mast4 Ccn2 Tbcel Sdc2 Arhgef40 Morc3 Rmp64 Ensa
Clspn Grhl1 Mthfd2 Pakap Pcdhb2 Pole2 Azin1 Orai2 Anapc15 Atp10a Col1a2 Dio2 Fbln2 Creb3l2 Map4 Smc4 Abhd12 Star Srpx2 Col16a1 Atp6v0a4 Myh10 Slc1a4 Qsox1 Col4a2
Adamtsl2 Cpne8 Atp6v1h Gcsam Calu Sqstm1 Dbn1 Nid1 Stx2 F2rl1 Chmp1b Etv4 Akt3 Cidea Dusp3 Gas2l3 Fbn1 Bpifc Col5a2 Mfap5 Adarb1 Pabpc5 Cnrip1 Col1a1 Synpo2l

Down-regulated or lower (93):
Dennd1a, Cd81, Sema4b, Dis3l, Clec3b, Penk, Ube2e3, Treml2, Laptm4b, Mpl, Gal3st3, Sema5b, Fgf7, Shd, Fitm1, Ptpru, Gja1, Trmt2b, Lrrfip2, Reep1, Slc16a7, Pim3, Itga2b, Nfyc, Hars2,
Aldh5a1, Slc16a10, Vamp1, Lrrc75b, Pced1b, Abcc8, Dglucy, Map3k5, Amz2, Shld1, S1pr5, Aqp4, Scmh1, Nrgn, Rbm24, Scn10a, Wrap73, Acadsb, Irx3, Pnck, Lingo3, Tfpi, Kcnh8, Il15ra, Tmed1,
Pfkfb1, Syt7, Rita1, Ubfd1, Pyroxd2, Exosc5, Exosc10, Abca12, Rbbp6, Acad8, Rbpms2, Slc29a1, Lamb3, Aig1, Tubb1, Lzts3, Sord, Il15, Ucn, Kcnq1, Stk39, Nt5dc2, Dohh, Sdha, Ccnq,
Ift81, Ppp1r26, Bcl2l11, Trpm4, Appl2, Napa, L2hgdh, Ywhae, Btbd2, Mylk4, Gramd4, Plk5, Gstz1, C1ql1, Adi1, Pkd2l2, Kcnj3, Galt
